Gene list: Mast Catalytic Non-Catalytic Activities GSE70815 1
Species: Mus musculus
Database: Enrichr library RNAseq Automatic GEO Signatures Mouse
Study: GSE70815
Set type: genes differentially expressed between conditions of a GEO RNA-seq study

Up-regulated or higher (248):
2410002F23Rik, Acod1, Adgre1, Aen, Alg8, Alkbh1, Alms1-ps2, Alyref, Angptl4, Ankrd13b, Anxa2, Apex1, Asf1b, Atad3a, Atg9b, Atic, Atp8b4, Rad54l, Axl, BC030867, Bex3, Brca1, Cad, Calr, Ccdc88c,
Ccl6, Ccl9, Ccne1, Cd226, Cd52, Cdc25a, Cdc45, Cdc6, Cdc7, Cdca5, Cdca7, Cdca7l, Cdt1, Cebpa, Cgas, Chaf1a, Chek1, Chpt1, Chst13, Chtf18, Clec10a, Clec5a, Clspn, Cluh, Col18a1,
Cpne2, Crisp1, Cstdc4, Ctps1, Cxcl2, Cyp4f18, Dctd, Ddx11, Dhfr, Dis3, Dmwd, Dna2, Dnajc6, Dnajc9, Dscc1, Dtl, Dusp2, Dut, Dynlt1b, E2f1, E2f2, E2f7, Eepd1, Emid1, Emx2,
Entpd4b, Etv5, Exo1, Exosc2, Fanca, Fbxo5, Fen1, Fignl1, Fosl1, Fut7, Gar1, Gins1, Gm16867, Gm3055, Gm9797, Gnl3, Gpatch4, Grwd1, H2-Q4, H2-Q7, Hells, Hirip3, Hmga1, Hmgn1, Hnrnpdl,
Hsd11b1, Idh3a, Ifrd2, Igfbp4, Igfbp5, Igfbp7, Itgae, Itgal, Itgam, Itpr3, Kntc1, Lama5, Lig1, Lmnb1, Lrp8, Ly6g, Lpcat4, Mcm10, Mcm2, Mcm3, Mcm4, Mcm5, Mcpt8, Mdn1, Met,
Mettl1, Mfsd2a, Mmp7, Mrgprb2, Mrgprx2, Mrps18b, Mthfd1, Muc13, Muc20, Mybbp1a, Mybl2, Nasp, Ncapg, Ndc1, Nefh, Neil3, Nlrp6, Noc2l, Myc, Nolc1, Nop2, Nop56, Nop58, Nsl1, Nt5dc2,
Nup210, Orc1, Orc6, Pa2g4, Pask, Pclaf, Pcsk4, Perp, Pf4, Phgdh, Pidd1, Piezo1, Pkmyt1, Pole, Polq, Rpa2, Polr1b, Ppif, Pprc1, Prim1, Prss28, Prss34, Psmc3ip, Ptpn3, Pus7, Pxmp2,
Tns1, Rad51ap1, Rad54b, Ranbp1, Rcc1, Recql4, Rfc3, Rfc4, Rfc5, Rmi2, Rnf144a, Rpl12, Rrm1, Rrm2, Rrp12, Rrp1b, Rrs1, Sapcd1, Sema4a, Septin1, Spp1, Shmt1, Shmt2, Sigmar1, Slc16a1,
Slc19a1, Slc22a3, Slc43a3, Slc7a1, Slc7a5, Slc9a5, Smyd5, Spred2, St14, Steap3, Stfa1, Sucnr1, Syce2, Tbrg4, Tcf19, Tedc1, Tfrc, Ticrr, Timeless, Timm8a1, Tipin, Tk1, Tmem181b-ps, Tmem254, Tnfrsf12a,
Tnfrsf1b, Tnfrsf8, Tpsab1, Traip, Trib1, Trip13, Trmt61a, Tubg1, Tulp4, Tyms, Uhrf1, Umps, Ung, Usp17ld, Wdhd1, Wdr43, Wdr75, Wdr90, Rad51, Zgrf1, Zmynd19, Zwilch

Down-regulated or lower (250):
Mylip, RP24-560O24.2, Slc6a13, Pgr, St3gal2, Ctsf, Phlda1, Adgrg7, Appl2, Exoc6b, Ndrg1, Stum, Il15, Fbxl21, Zfp969, Zfp467, Arhgef3, Ltb4r2, Efcc1, Trf, Arhgef10l, Plscr4, Rapsn, Fermt2, Slco3a1,
Tspan2, Klhl24, Gbp2, LHFP, Espn, Asap1, Or5m3b, Gpx3, Pcmtd2, Ccl2, Tlr6, Neurl1b, Pls3, 2510009E07Rik, Mamdc2, Oit3, Golim4, Pcdhga1, Cadm1, Txk, Maf, Crebl2, Pbx1, Ypel2, Cemip2,
Usp18, Krt4, Gvin1, Mrtfa, Kcnk6, Gpr176, Errfi1, Il16, Tmem176a, N4bp2l1, Large1, Ttyh2, Fblim1, Hba-a1, Eeig1, Retreg1, Asphd2, Sh2d3c, Atp8a1, Cd44, Spint1, Mecom, Galm, Hic1, Kcnd1,
Gpr171, Slco2b1, Nos1ap, Ampd3, Tpbgl, Mylk3, Nhsl1, Cd59a, Ephx2, Gm14304, Pik3r6, Dlg5, Wdr86, Gbp6, Gvin2, Hvcn1, Gm14292, Prkag2, Tmem176b, Stk17b, St8sia1, Cdkl2, Card6, Lmo4, Rtn4rl1,
Cd276, Jaml, Adamtsl4, Gyg1, Cdh2, Dyrk1b, Gvin5, Rgs9, Hsd17b11, Pla2g7, Tcp11l2, Rxra, Tmem140, Tmem64, Mpzl2, Samd13, Padi1, Psd3, Slc43a2, Sntg1, Zmat4, Il1r2, Paqr7, Trim14, Hipk3,
Fat3, Kif21b, Milr1, Fam181b, Tmem132e, H1f2, Cntnap2, Crebrf, Kdm7a, Osm, Epcip, Styx, Tent5c, Grp, Fmo5, Il2ra, Zfp516, Slc39a4, Phactr2, Gbp8, Rora, Arhgef12, Smox, Dnm3, Unc5a,
Cox7a2l, Lrrc36, Hbegf, Ston2, Gbp4, Scn1b, Capn3, Abat, Hpn, Sesn1, Rps6ka2, Arhgef28, Pepf, Cstf3, Ptpn13, Tg, Itsn1, Kdm5b, Ncf1, 1700113H08Rik, Cytip, Dazl, Snx9, Dhrs1, Enc1,
AI593442, Gulp1, Ctsc, Rnf43, Adora2a, Ngfr, Tulp3, Ube2h, Efna5, Pirb, Ccl7, Naaa, Nt5dc3, Svil, Hacd4, Cd180, Fam110c, Ppfibp2, Gm973, Btg2, Hs3st3b1, Tubb2b, Tnfsf4, Arhgap28, Bmf,
Dnah12, Src, Sh3d19, Pdcd4, Gnpda1, Tmem71, Cideb, Chsy1, Mxd4, Npas2, Gm11843, Nxpe4, Tek, Zg16, Cmas, Cd2ap, Gm8113, Dcaf5, Gstm7, Evi2a, Gbp9, Lipo3, Rarg, Mras, Gstm1,
Sesn3, Stab2, Zfp781b, Mylk, Bglap3, Tmed2b, Grm5, Ptpn22, Ccl4, Stat3, Cadps2, Cx3cr1, Cited4, Chn2, Pira1, Ank, Cage1, Fam234a, Cep70, Gm15280, Ptges3-ps, Crim1, Csf1, Atp9a, Il13
